Perturbed factor: CHD2 (DataSet_02_196)
Species: Homo sapiens
Database: KnockTF
Method: differential expression after knockdown or knockout of a transcription factor or cofactor; direction is not given

Most changed genes, in the source's order (500):
MT1G FAM41C DDI2 ANGPTL3 ABCG2 PCYT1B HK3 TNFRSF6B TLX2 FNTB PTPRK RNF112 DPYD WWTR1 MDFIC MT1X ZBTB16 ALDOC LSP1 HBA2 ATP4A AP1M2 CIMIP2C PDE6C MSI1
SUSD4 CBY3 CRYAB PTGES DBIL5P2 SLC9A7 TPD52 CCL26 FAT3 GCKR LIAT1 PRKCG GAS7 APLNR CFAP95 CD4 TMEFF1 HMGCS1 SPON2 SCNN1D ABCC3 TNFSF14 ATP1A2 MAP1LC3A SPATA13
AKR1B15 EBI3 BICDL2 CD7 PNPLA3 EBF1 CMKLR1 FCGR3A U2AF1 PDZK1IP1 HBA1 CHRNG PURG PRRG2 OMP GDF1 NPHP1 P4HA3 ADCY1 CA7 ARHGDIG SPDYA NGFR HBG2 ANKRD18A
MCHR1 CCDC149 PDE2A HCST SLIT2 ANGPTL2 GLRA1 CXorf58 APOF UGT1A10 CD163L1 HPD VGF FIBCD1 GABRA2 LHB ZNF286B LTB KLK14 GLTPD2 H19 CAPN5 SNORA71B CAMK2N2 PNCK
COL10A1 H1-4 CDK14 HK2 SOX8 SH3BP4 ACOXL NPR1 ENTPD2 MGAT5B LOC388242 ENAH SLAIN1 P4HA1 ENTPD8 CIDEB PLPP3 DNAI4 FRMD6 SLC6A8 HES7 C1QTNF12 TNS1 LDHA CPB2
AOX1 CCDC122 CAGE1 NIPAL4 ZNF114 CNTN2 S100A4 FOXD4L5 CCL5 HEMGN LRRC70 ST8SIA1 C14orf39 SDC2 ZNF483 PTP4A1 NCR1 ANKRD20A4P EML6 BCKDHA TBX3 CPOX PRAM1 CD36 CPM
SOX13 GPR174 PADI4 CDK5R2 ARHGEF37 SCRN1 STAP2 RBM14-RBM4 NPY1R OSGIN1 SLC6A12 STAB1 IGFBP2 BTBD6 MAGEA5P COX6B2 HBE1 RAD21L1 KRT10 DHRS9 RCN3 LIMCH1 MGLL CAV1 KLF12
NUP210L DQX1 TNP2 SLC36A2 CYP4F3 SBSN LYPD3 CDKN1C ATP8A1 PPFIA4 HCG9 PFKFB4 ADAM22 GRIA4 PPM1J H3C2 CEACAM1 UACA DUSP8 SLC5A5 NTN3 ADCY9 STX19 SLCO6A1 MMP1
H4C2 SPINT2 PLVAP PDCD1 CRIP3 FAIM2 PLOD2 PARP8 MUCL3 RAG2 GJB5 KLRK1 STPG3 LY96 GSDMC HAPLN2 PLIN5 RAPGEF4 KREMEN2 RPPH1 TTC41P MS4A6A PPP1R14A PTH2 CEP170P1
AQP10 KIF17 ANKRD37 LCORL RASSF8 SIPA1L3 MMP23B MVD CCDC12 APOC2 PGM1 PROX1 LIF PPP1R1A ADAMTS17 TMEFF2 IL17RD IFNK CNDP1 JAM2 LRRC43 C2CD4C TREML4 OR6K2 PLN
OR52B2 COL4A2 TMEM150B CSTA XAGE1B CXCR6 COL21A1 H2BC1 RNASE10 MTRNR2L8 MDGA1 TSHR STAB2 AHSP KCNH4 ZNF461 RHPN2 NKG7 NACA4P HBB LGR6 DUOXA1 MYRF-AS1 LRRTM2 CXADR
FBXO43 NECTIN1 HSP90B1 MFAP3L SLC4A4 TNFSF13B NCAM1 ZSCAN1 AK7 CSPG5 FAM178B ALPL ACSM2B PSD3 TMEM158 CCL27 CTXN1 UBE2K FSCN2 PALM3 HESX1 ZFHX2 PRKN GPR61 RASGEF1A
RBP5 EFEMP1 DIO1 LOC113230 FAM107B PTPN22 RFK SLC16A11 OSBPL1A DLL3 DERL3 LOC100240735 PDK3 CDHR1 C19orf18 ELOB SSH3 MAST1 ZNF525 MS4A3 TCF24 SNORA71A CDHR3 DYNC2H1 GPR18
EVI2B SCARNA2 SAMD5 CRELD1 ALDOA KLHDC1 PRSS12 EGOT KLF1 GIMAP2 ATL1 FLJ30679 HELZ IL40 KCNQ5 EGLN3 CYP51A1 SYDE2 ANO2 SCGN CAB39L CGNL1 ITGA10 A1CF CLDN1
CFAP276 TOX DDO C12orf75 HLA-L FAM47E GYPA POLR3G IFI16 EGFLAM H3C12 UBTD2 ITGB7 NMRAL2P FLJ12825 JUN NHSL1 ZNF474 FAM153A C6orf52 SLC25A29 LMTK1 TRPV3 CCDC148 NRN1L
SQLE PKD2L2 CORIN A2ML1 REEP1 ALDH3A2 PLSCR2 GRIK5 TIE1 TCN1 NLRP11 IDI1 GPRC5B PRDM1 GATM IFFO1 SEMA3G HSD17B7P2 GPR82 SLC25A41 RNASE1 PKLR FDFT1 CNIH3 PRUNE2
KRT17 CES5A COL1A2 GPI ADAM11 CNN3 FGFR4 FAM114A1 PAGE2 RERG MAP6D1 BIRC3 PRKD1 FAM161A TEX101 GARNL3 CHRNE HGD NLRP7 KRT13 STRC HDAC4 RAB30 CD226 STIMATE-MUSTN1
CD3D PLA2G3 GRIN3B ACSBG2 POLN EPSTI1 SYT11 TMEM169 SPRR2D DHCR7 SAMD9 ATP5F1D RPGRIP1 TMEM105 TMEM207 ATP5MK APOC1P1 SPINK1 IL4I1 SNORA84 FRMD4B COL11A2 PPP3CA-DT ZNF334 FBXL16
SCAND1 PGAM1 SPINK5 SERHL CARMIL1 C2orf81 LY6G5C RFPL3S DDIT4 METTL27 ABCA17P CASQ1 PIERCE1 HNMT ZNF117 ABCC2 GAPDHS CNN1 CNMD NECTIN4 CXCL1 CCDC68 HMGCR PLAC1 MPZL3
FAM9B LRATD2 SNCA PATL2 ALG1L1P RASL10A DNAJC6 TENT5B ESRP1 NEDD9 PLEKHB1 CBLIF ARK2C GUCY1B2 TSLP CTSW FPGT-TNNI3K BEST3 MAGEA10 RFPL1 TRDN CD302 MYH15 CPLX1 ZNF583
